# trichostatin A-6551

Organism: Homo sapiens
Source: Harmonizome dataset CMAP Signatures of Differentially Expressed Genes for Small Molecules
Set type: small molecule perturbation
Association: gene-small molecule associations by differential expression of gene following small molecule perturbation
Measurement: gene expression by microarray

Increased expression (96):
ACSBG1, AGFG2, AHNAK2, ARMCX2, BAIAP3, BEX4, CCDC28A, CDC42EP3, CDH18, CDKN2D, CLGN, CLMN, CRISPLD2, CSRP2, CXADR, CYP46A1, CYP4F2, DEGS1, DENND3, DHRS2, DNAI7, DNAJB4, DNAJC12, DNAJC6, DPYSL4,
DYRK3, EFNA3, EPOR, FADS3, FKBP1B, FN1, FSCN1, FYN, GEM, GFPT2, GLCE, GLDC, GLRX, GRAMD1C, GRK5, GTF2B, HEY1, HSPA2, IFIT1, IGFBP3, IRF7, JAG1, KIF21B, KIF5C, KIFAP3,
KLF5, LIMA1, LYST, MAP1A, MAP1B, MAPRE2, MATCAP2, MLF1, NPC1, PADI3, PARP16, PCDH9, PDE4DIP, PIK3CD, PMEL, PRPH, RAI2, RGL1, RGS2, RPL3L, RUNDC3B, SAT1, SELENOP, SERPINB5, SERPINB9,
SERPINI1, SH3GL3, SIRT4, SLC17A7, ST3GAL5, STK17A, STON1, STX12, SYT11, TBC1D2, TBXA2R, TENT5C, TMSB15A, TUFT1, WDR19, WDR47, WIPI1, ZCCHC24, ZDHHC11, ZNF10, ZNF204P

Decreased expression (100):
- ACKR3 (atypical chemokine receptor 3)
- ADNP (activity dependent neuroprotector homeobox)
- ARHGEF5 (Rho guanine nucleotide exchange factor 5)
- ATAD2B (ATPase family AAA domain containing 2B)
- BANP (BTG3 associated nuclear protein)
- BATF (basic leucine zipper ATF-like transcription factor)
- BRINP3 (BMP/retinoic acid inducible neural specific 3)
- C9orf40 (chromosome 9 open reading frame 40)
- CALHM2 (calcium homeostasis modulator family member 2)
- CBFA2T3 (CBFA2/RUNX1 partner transcriptional co-repressor 3)
- CCND1 (cyclin D1)
- CDC50B (cell division cycle 50 P4-ATPase accessory subunit B)
- CHST15 (carbohydrate sulfotransferase 15)
- COA7 (cytochrome c oxidase assembly factor 7)
- COIL (coilin)
- CTCF (CCCTC-binding factor)
- CTDSP1 (CTD small phosphatase 1)
- DKK1 (dickkopf Wnt signaling pathway inhibitor 1)
- EFNA1 (ephrin A1)
- EGR3 (early growth response 3)
- ERMAP (erythroblast membrane associated protein (Scianna blood group))
- ESRP2 (epithelial splicing regulatory protein 2)
- FAAP24 (FA core complex associated protein 24)
- FAIM (Fas apoptotic inhibitory molecule)
- FBRS (fibrosin)
- FJX1 (four-jointed box kinase 1)
- FKBP10 (FKBP prolyl isomerase 10)
- FOXA1 (forkhead box A1)
- FOXC1 (forkhead box C1)
- FOXD1 (forkhead box D1)
- GABPB1 (GA binding protein transcription factor subunit beta 1)
- GATA3 (GATA binding protein 3)
- GMEB1 (glucocorticoid modulatory element binding protein 1)
- GTF2IRD1 (GTF2I repeat domain containing 1)
- HP1BP3 (heterochromatin protein 1 binding protein 3)
- INHBB (inhibin subunit beta B)
- IRS1 (insulin receptor substrate 1)
- IRX5 (iroquois homeobox 5)
- ITPKB (inositol-trisphosphate 3-kinase B)
- KCNN4 (potassium calcium-activated channel subfamily N member 4)
- KEAP1 (kelch like ECH associated protein 1)
- LMNB1 (lamin B1)
- LRFN4 (leucine rich repeat and fibronectin type III domain containing 4)
- MACROH2A2 (macroH2A.2 histone)
- MCM9 (minichromosome maintenance 9 homologous recombination repair factor)
- MEPCE (methylphosphate capping enzyme)
- MSL1 (MSL complex subunit 1)
- MYC (MYC proto-oncogene, bHLH transcription factor)
- NFIC (nuclear factor I C)
- NFKB1 (nuclear factor kappa B subunit 1)
- NPY5R (neuropeptide Y receptor Y5)
- NRIP1 (nuclear receptor interacting protein 1)
- NSMAF (neutral sphingomyelinase activation associated factor)
- NUAK1 (NUAK family kinase 1)
- OPA3 (outer mitochondrial membrane lipid metabolism regulator OPA3)
- P2RY6 (pyrimidinergic receptor P2Y6)
- PHLDA3 (pleckstrin homology like domain family A member 3)
- PLEKHO1 (pleckstrin homology domain containing O1)
- PLK1 (polo like kinase 1)
- POGK (pogo transposable element derived with KRAB domain)
- PPAN (peter pan homolog)
- PPRC1 (PPARG related coactivator 1)
- PRR15L (proline rich 15 like)
- RASGRP1 (RAS guanyl releasing protein 1)
- RPRD2 (regulation of nuclear pre-mRNA domain containing 2)
- SEMA4C (semaphorin 4C)
- SETD1B (SET domain containing 1B, histone lysine methyltransferase)
- SFMBT1 (Scm like with four mbt domains 1)
- SH2D4A (SH2 domain containing 4A)
- SLC6A14 (solute carrier family 6 member 14)
- SMAD7 (SMAD family member 7)
- SMG9 (SMG9 nonsense mediated mRNA decay factor)
- SNHG3 (small nucleolar RNA host gene 3)
- STC2 (stanniocalcin 2)
- TAF15 (TATA-box binding protein associated factor 15)
- TLCD3A (TLC domain containing 3A)
- TMEM268 (transmembrane protein 268)
- TNFRSF1A (TNF receptor superfamily member 1A)
- TOE1 (target of EGR1, exonuclease)
- TRIB3 (tribbles pseudokinase 3)
- TRIM16 (tripartite motif containing 16)
- TRIM8 (tripartite motif containing 8)
- TRMT2A (tRNA methyltransferase 2A)
- TSKU (tsukushi, small leucine rich proteoglycan)
- TSSC4 (tumor suppressing subtransferable candidate 4)
- UBL4A (ubiquitin like 4A)
- UBTF (upstream binding transcription factor)
- UBXN8 (UBX domain protein 8)
- URGCP (upregulator of cell proliferation)
- XBP1 (X-box binding protein 1)
- ZBED1 (zinc finger BED-type containing 1)
- ZC3H4 (zinc finger CCCH-type containing 4)
- ZHX2 (zinc fingers and homeoboxes 2)
- ZIC1 (Zic family zinc finger 1)
- ZMIZ1 (zinc finger MIZ-type containing 1)
- ZNF573 (zinc finger protein 573)
- ZNF668 (zinc finger protein 668)
- ZNF692 (zinc finger protein 692)
- ZNF787 (zinc finger protein 787)
- ZNHIT2 (zinc finger HIT-type containing 2)
